MGS769 Murine age13mo gastroc mitochondiral DNA polymerase def v control GSE21189
Mus musculus, Enrichr library SysMyo Muscle Gene Sets

Study: GSE21189
Set type: genes differentially expressed in disease samples or models against controls
Resource: http://sys-myo.rhcloud.com/

Up-regulated or higher (173):
2310015K22Rik, 2610306M01Rik, 2810405F17Rik, 5730419F03Rik, 6720427I07Rik, 9330151L19Rik, Aacs, Abca4, Acaca, Acer2, Actn3, Adm, Aebp1, Afap1l1, Ahnak, Amigo2, Amy1, Anapc5, Apold1, Appl2, Arrdc4, Asns, Asrgl1, Ca14, Cacng1,
Casp8, Cavin4, Cbfb, Ccl6, Ccl8, Ccl9, Cd209d, Cd48, Cdc123, Cdkn1c, Chrna1, Chrnb1, Clec10a, Cmbl, Cop1, Cp, Cradd, Ctnnbip1, Ctnnbl1, Ctss, Cysltr1, Dctn6, Depp1, Deptor, Dhrs7c,
Dis3, Dnaaf2, Eda2r, Edc3, Eef1b2, Eif1, Enox2, Ets2, Fam124a, Fam174b, Fcgr2b, Fcgr3, Fzd4, Gabrr2, Gdnf, Ginm1, Gins4, GM16586, Gm43672, Gm9794, Gnptg, Gpt2, Gramd4, Hddc3, Hpgd,
Hs6st2, Hsdl1, Icam1, Ifi30, Ifitm6, Igfbp3, Iqgap1, Itprid2, Jpt1, Kazald1, Kcnf1, Klf10, Klhl33, Lgals3, Lhpp, Limd2, Lpp, Lrmda, Lsm6, Luc7l3, Ly86, Ly96, Mcm3, Mgl2, Mir17hg,
Mmd, Mmp11, Mocs2, Mpeg1, Ms4a6d, Mybpc2, Mybph, Ncoa1, Nelfe, Ngrn, Noa1, Npc2, Nsun2, Pcbp2, Pcgf3, Pfkfb3, Phf7, Rbp7, Prkcq, Prrg1, Ptprr, Qprt, Rab10os, Retnla, Rictor,
Riok3, Rorc, Rpl12, Rpl13a, Rpl14, Rpl22, Rpl23, Rpl26, Rpl36a, Rpl4, Rps15a, Rps20, Rps5, Rsrp1, Runx1t1, Sar1b, Scn3b, Sec24a, Shtn1, Slc22a29, Slc35g1, Sln, Smoc2, Smyd2, Snord104,
Spata6l, Stc2, Stk26, Tardbp, Tdrkh, Tkt, Tm4sf1, Tmem243, Tprg1l, Traf3ip2, Trib3, Tyrobp, Usp46, Vac14, Vma21, Vwa5a, Vwf, Wnk2, Xpa, Yjefn3, Zfp120, Zfp809, Zfp874b
